# finasteride-6062

Organism: Homo sapiens
Source: Harmonizome dataset CMAP Signatures of Differentially Expressed Genes for Small Molecules
Set type: small molecule perturbation
Association: gene-small molecule associations by differential expression of gene following small molecule perturbation
Measurement: gene expression by microarray

Increased expression (99):
AGFG1, AMPD1, AMT, ANPEP, ARHGAP26, ATP11A, ATP9A, BGN, BICDL1, CACNA2D1, CD200, CD48, CDHR2, CEP112, CLBA1, CLEC11A, COL6A1, CREBBP, CRTC1, CXCR4, CYP4F2, DCN, DENND2B, DGCR8, DNAH7,
DOK4, ECE1, FCN1, FGD1, FGFR1, FXYD5, GAS7, GGA3, GK3, GLYAT, GPR137, GUSBP3, HCK, HECW1, HEG1, HEY2, HLCS, HROB, IFI6, IL10, IL1R2, IL33R, INKA2, KIF1C, KLHL24,
KRT83, L3MBTL1, LYVE1, LYZL6, MAFF, MEG3, METTL5, MINK1, MST1, MX1, MXD3, MYH14, NECTIN1, NME5, NOVA2, NPY2R, PDIA2, PHF20L1, PLCD1, POLM, QTGAL, QTMAN, RAB3B, RGS12, RNF125,
RPL23AP32, SLC17A4, SLC34A2, SLC4A7, SLC9A7, SLC9A8, SLCO1A2, SNPH, SPART, SPEF1, STK4, STMN4, STON1, TAF6L, TAPBP, TBX3, TGM2, TJAP1, TNFAIP3, UNC5B, UPF3A, WNT16, ZDHHC8BP, ZNF493

Decreased expression (96):
- ABCA7 (ATP binding cassette subfamily A member 7)
- AEN (apoptosis enhancing nuclease)
- ALOX15 (arachidonate 15-lipoxygenase)
- ANKRD7 (ankyrin repeat domain 7)
- ARID3B (AT-rich interaction domain 3B)
- ARPIN (actin related protein 2/3 complex inhibitor)
- B9D2 (B9 domain containing 2)
- BAG4 (BAG cochaperone 4)
- BCL2A1 (BCL2 related protein A1)
- C10orf95 (chromosome 10 open reading frame 95)
- C1QTNF3 (C1q and TNF related 3)
- CAPG (capping actin protein, gelsolin like)
- CCDC121 (coiled-coil domain containing 121)
- CCDC186 (coiled-coil domain containing 186)
- CCDC69 (coiled-coil domain containing 69)
- CD34 (CD34 molecule)
- CDH10 (cadherin 10)
- CHRM3 (cholinergic receptor muscarinic 3)
- CHRNB2 (cholinergic receptor nicotinic beta 2 subunit)
- CHST8 (carbohydrate sulfotransferase 8)
- CLDN17 (claudin 17)
- CNTFR (ciliary neurotrophic factor receptor)
- CPN2 (carboxypeptidase N subunit 2)
- CXCR2 (C-X-C motif chemokine receptor 2)
- DES (desmin)
- DGKE (diacylglycerol kinase epsilon)
- DPYS (dihydropyrimidinase)
- DRD1 (dopamine receptor D1)
- DYSF (dysferlin)
- ELSPBP1 (epididymal sperm binding protein 1)
- EN2 (engrailed homeobox 2)
- FMOD (fibromodulin)
- FOSL1 (FOS like 1, AP-1 transcription factor subunit)
- GAMT (guanidinoacetate N-methyltransferase)
- GNG7 (G protein subunit gamma 7)
- GPATCH3 (G-patch domain containing 3)
- GPR15 (G protein-coupled receptor 15)
- GPR21 (G protein-coupled receptor 21)
- GPR75 (G protein-coupled receptor 75)
- HCN4 (hyperpolarization activated cyclic nucleotide gated potassium channel 4)
- HLA-DMA (major histocompatibility complex, class II, DM alpha)
- HOXA2 (homeobox A2)
- HRH2 (histamine receptor H2)
- HS3ST3A1 (heparan sulfate-glucosamine 3-sulfotransferase 3A1)
- ICOS (inducible T cell costimulator)
- IFNA14 (interferon alpha 14)
- IGKV3-20 (immunoglobulin kappa variable 3-20)
- IL22 (interleukin 22)
- INSL4 (insulin like 4)
- ITGAX (integrin subunit alpha X)
- KPNA5 (karyopherin subunit alpha 5)
- KREMEN2 (kringle containing transmembrane protein 2)
- KRT24 (keratin 24)
- LMX1B (LIM homeobox transcription factor 1 beta)
- LYL1 (LYL1 basic helix-loop-helix family member)
- MAP2 (microtubule associated protein 2)
- MATK (megakaryocyte-associated tyrosine kinase)
- MELTF (melanotransferrin)
- MMP2 (matrix metallopeptidase 2)
- NNAT (neuronatin)
- PAK6 (p21 (RAC1) activated kinase 6)
- PICK1 (protein interacting with PRKCA 1)
- PLAT (plasminogen activator, tissue type)
- PLSCR4 (phospholipid scramblase 4)
- PMCHL1 (pro-melanin concentrating hormone like 1 (pseudogene))
- PRSS53 (serine protease 53)
- RAB3D (RAB3D, member RAS oncogene family)
- RASSF2 (Ras association domain family member 2)
- REC8 (REC8 meiotic cohesin complex component)
- RND1 (Rho family GTPase 1)
- RNF39 (ring finger protein 39)
- RPGRIP1L (RPGRIP1 like)
- S100A9 (S100 calcium binding protein A9)
- SEC14L2 (SEC14 like lipid binding 2)
- SH2B3 (SH2B adaptor protein 3)
- SLC17A2 (solute carrier family 17 member 2)
- SLC25A23 (solute carrier family 25 member 23)
- SNAPC2 (small nuclear RNA activating complex polypeptide 2)
- SNTG1 (syntrophin gamma 1)
- SPINK4 (serine peptidase inhibitor Kazal type 4)
- SPTBN2 (spectrin beta, non-erythrocytic 2)
- TBKBP1 (TBK1 binding protein 1)
- TBX19 (T-box transcription factor 19)
- TMEM176A (transmembrane protein 176A)
- TMPRSS4 (transmembrane serine protease 4)
- TOR4A (torsin family 4 member A)
- TRAIP (TRAF interacting protein)
- TRAPPC14 (trafficking protein particle complex subunit 14)
- TUBB1 (tubulin beta 1 class VI)
- UNC93B1 (unc-93B1 regulator of TLR signaling)
- WLS (Wnt ligand secretion mediator)
- WNT2 (Wnt family member 2)
- ZNF205 (zinc finger protein 205)
- ZNF304 (zinc finger protein 304)
- ZNF532 (zinc finger protein 532)
- ZNF76 (zinc finger protein 76)
